Organism: Mus musculus
Source: Enrichr library RNAseq Automatic GEO Signatures Mouse
Set type: genes differentially expressed between conditions of a GEO RNA-seq study

Up-regulated or higher (249):
1500009L16Rik, 1810055G02Rik, 2310030G06Rik, Acta1, Adamts9, Adamtsl2, Adgra1, Adora1, Adra2b, AIM1, Alpl, Ank, Ano1, Antxr1, Aprt, Arxes1, Atp10d, Axin2, B230217C12Rik, Bag3, Bex1, Birc5, Bmp7, Bptf, Cacna1d,
Cadm1, Capn5, Ccne2, Cd24a, Cdh2, Cdk18, Cdx2, Chrm4, Chrnb4, Cited2, Ckap4, Cln8, Cmklr1, Cpt1c, Crabp1, Cstb, Ctbp2, Ctxn1, Cxcr4, Cxxc4, Cyp1b1, Cyp4a28-ps, Dbn1, Ddx3y, Ddx5,
Dkk1, Dkk3, Dlg5, Dlx2, Dock5, Dok4, Dusp4, Dynll1, Efna3, Efna4, Eif2s3y, Emd, Enah, Epha4, Ephb2, Erdr1x, Ethe1, Etv1, Evx1, Ext1, Fabp7, Fam171b, Fam20a, Fat1, Fgfr1,
Fkbp11, Frzb, Fsd1, Fv1, Fzd7, Gata3, Gata4, Gdf11, Gja1, Gjc1, Glipr2, Gm15425, Gm6457, Gm7336, Gng8, Gpx7, Grem2, Gsc, H13, Hax1, Helz, Hk2, Hpse, Hrc, Hs3st3b1,
Id2, Ift43, Igfbp7, Il17rd, Irx3, Irx3os, Isl1, Itgb8, Kdelr3, Kdg4, Kif21b, Kif5c, Kpna2, Kpna2rt, Lgmn, LHFP, Lhpp, Limk1, Lrig3, Lrrk1, Lrrn1, Map2k6, Mdk, Meis2, Meis3,
Mical2, Mmp9, Mogs, Msantd3, Mtcl1, Myo1e, Naaa, Nabp1, Nap1l5, Nectin1, Nkain1, Nkx6-1, Nptx2, Nr4a3, Nutf2, Nxf7, Oat, P3h2, Pakap, Park7, Pawr, Pdia5, Pdlim3, Pdpn, Peg3,
Phldb1, Pitpnc1, Plat, Plaur, Plcd3, Plcl1, Plekha5, Plekhg3, Plekhg4, Plekhh1, Plod1, Plod2, Plscr1, Plxna1, Pmepa1, Pou3f1, Praf2, Prep, Prkcsh, Prkg2, Prox1, Prrx1, Psmd12, Ptch1, Ptgis,
Ptprf, Ptprn, Rai14, Rap1gap2, Rbpj, Rhou, Rnase4, Robo1, Rps4l, Rusc1, Sall3, Sec24d, Sema6c, Serpinb9b, Serpinh1, Sp5, Sh3bp4, Sh3rf1, Shisa2, Six1, Skida1, Slc16a6, Slc26a10, Slc38a1, Slc7a6,
Slc9a5, Slco2a1, Smoc1, Smpd3, Snai1, Snx18, Sox11, Sox9, Sp6, Spata13, Spats2, Spock1, Spred2, Spry2, Spry4, Spsb1, Ssbp3, Ston1, Syngap1, Syt7, Tacc2, Tceal5, Tceal8, Tcf7l2, Tead2,
Tgfa, Tgfb2, Tinagl1, Tmeff1, Tmem121, Tmem184c, Tnrc6c, Tpm1, Tpst1, Triobp, Tuba1a, Tubb6, Tut4, Ube2l3, Unc5b, Usp29, Ust, Utp14b, Uty, Wasf1, Zdbf2, Zfp457, Zfp462, Zrsr2-ps1

Down-regulated or lower (250):
AC149090.1, Acad11, Ackr1, Acr, Adarb1, Add2, Adgrg1, Adgrg3, Adora2a, Afap1l1, Aftph, Alas2, Alox5ap, Amigo2, Ank1, Ap2m1-ps, Ap3m2, Aplnr, Arhgap25, Arhgef9, Arrb1, Art4, Atf6, Atp2a3, Atp7a,
Atp8a1, Begain, Bend7, Brinp1, C130074G19Rik, Ca8, Cacna1i, Cadm3, Calcrl, Cap2, Cavin1, Cbfa2t3, Cc2d2a, Ccdc85b, Cd55, Cd79b, Cdh13, Cdk17, Cdkl1, Cep70, Cfap54, Cib1, Cmas, Cmpk2, Cntnap1,
Creg1, Csf2rb, Csgalnact1, Ctse, Cyp26b1, Ddah1, Dennd4a, Dgki, Dock2, Dusp2, Edn1, Egfl7, Eif2a, Elmo1, Epb42, Epor, Ercc4, Erg, Esam, Ets1, Ets2, Exoc6, F10, F2rl3, Fam228b,
Fam78a, Fermt3, Flt3l, Fmnl3, Frrs1, Fzd6, Gad2, Gata1, Gba2, Gclm, Gdpd5, Gfi1, Gfi1b, Gimap9, Gm6061, Gpd1l, Grap2, Grb10, Grk5, Gse1, Gsta4, Gypa, Hace1, Hbb-bh0, Hbb-bh1,
Heph, Hhex, Hoxb3, Hoxb5, Ifi35, Igf1, Ikzf1, Il4ra, Inpp5b, Iqgap2, Itga2b, Itgb2, Itm2a, Itsn2, Jam3, Jazf1, Kank3, Kdr, Klf1, Lama3, Laptm5, Lat, Lcp2, Lrrc28, Lrrc8b,
Ltbp2, Ltc4s, Lyl1, Lyn, Lyrm9, Madd, Map4k2, Map4k5, Map7, Mapkbp1, MARC2, Marchf8, Mbnl1, Mcur1, Mfsd2b, Mgst1, Mknk1, Mgat1, Mpo, Msh5, Mtdh, Mtmr1, Mtmr12, Muc13, Myb,
Myct1, Myo18a, Myzap, Naip2, Naip5, Naip6, Nbeal2, Ncf4, Ncoa1, Ncoa4-ps, Ndrg3, Net1, Nfe2, Nfix, Npl, Nr3c2, Nrg1, Nrgn, Nrxn3, Nup210, Ogfrl1, Ophn1, Orai2, P2ry1, Pard3b,
Parp12, Pcnx1, Pdgfb, Pdk1, Pfkfb4, Pik3c2b, Pkhd1l1, Plcb1, Plcg2, Plxnc1, Pof1b, Pon3, Ppp1r15a, Prkag2, Ptp4a3, Ptpn6, Rap1b, Rasal2, Rassf2, Rgs7bp, Rmnd5b, Rpain, Rspo3, Rtn4rl1, Rufy1,
Runx1, Sash3, Sec11c, Septin8, Sfi1, Sgcd, Shisa9, Sla2, Slc16a13, Slc18a2, Slc1a2, Slc38a10, Slc48a1, Slco2b1, Smtn, Snca, Spi1, Spns2, Spta1, Sptb, Sptbn1, Ssx2ip, Stat5a, Stat5b, Stc2,
Syngr1, Tacc1, Tal1, Tars3, Tbc1d8, Tbc1d9b, Tdrp, Tlnrd1, Tmem170b, Tmem255b, Tnik, Tom1l1, Treml2, Trim10, Tspan8, Tspoap1, Ubxn2a, Ucn, Unc13d, Vav1, Vps13a, Wwox, Zfp711, Zim1, Znrf2

Gene list: Etv2 Scl Timely Hemogenic GSE92535 1
Study: GSE92535
